# BRD-K47598052_-666_MCF7_24.0_h_10.0_um

Organism: Homo sapiens
Source: Harmonizome dataset LINCS L1000 CMAP Signatures of Differentially Expressed Genes for Small Molecules
Set type: small molecule perturbation
Association: gene-small molecule associations by differential expression of gene following small molecule perturbation
Measurement: gene expression by L1000 assay

Increased expression (87):
- 1060P11.3
- ABAT (4-aminobutyrate aminotransferase)
- ACADVL (acyl-CoA dehydrogenase very long chain)
- APOD (apolipoprotein D)
- APPBP2 (amyloid beta precursor protein binding protein 2)
- AQP3 (aquaporin 3 (Gill blood group))
- AREG (amphiregulin)
- ARHGAP29 (Rho GTPase activating protein 29)
- ASPN (asporin)
- AZGP1 (alpha-2-glycoprotein 1, zinc-binding)
- BEX3 (brain expressed X-linked 3)
- BEX4 (brain expressed X-linked 4)
- CA2 (carbonic anhydrase 2)
- CCN1 (cellular communication network factor 1)
- CCN2 (cellular communication network factor 2)
- CD24 (CD24 molecule)
- CD9 (CD9 molecule)
- CELSR2 (cadherin EGF LAG seven-pass G-type receptor 2)
- CHGB (chromogranin B)
- CHI3L1 (chitinase 3 like 1)
- COL1A1 (collagen type I alpha 1 chain)
- COL8A2 (collagen type VIII alpha 2 chain)
- CPE (carboxypeptidase E)
- CRABP1 (cellular retinoic acid binding protein 1)
- CRABP2 (cellular retinoic acid binding protein 2)
- CXCR4 (C-X-C motif chemokine receptor 4)
- DACH1 (dachshund family transcription factor 1)
- DARS1 (aspartyl-tRNA synthetase 1)
- DDR1 (discoidin domain receptor tyrosine kinase 1)
- DLK1 (delta like non-canonical Notch ligand 1)
- DNAJC12 (DnaJ heat shock protein family (Hsp40) member C12)
- DPYSL2 (dihydropyrimidinase like 2)
- DUSP4 (dual specificity phosphatase 4)
- ESR1 (estrogen receptor 1)
- EVL (Enah/Vasp-like)
- FGFR2 (fibroblast growth factor receptor 2)
- FN1 (fibronectin 1)
- FRZB (frizzled related protein)
- GAS1 (growth arrest specific 1)
- GREM1 (gremlin 1, DAN family BMP antagonist)
- GSN (gelsolin)
- H1-2 (H1.2 linker histone, cluster member)
- H2BC21 (H2B clustered histone 21)
- ID4 (inhibitor of DNA binding 4)
- IGFBP3 (insulin like growth factor binding protein 3)
- IRS2 (insulin receptor substrate 2)
- KCNS3 (potassium voltage-gated channel modifier subfamily S member 3)
- LDLR (low density lipoprotein receptor)
- LXN (latexin)
- MACF1 (microtubule actin crosslinking factor 1)
- MAFF (MAF bZIP transcription factor F)
- MAST4 (microtubule associated serine/threonine kinase family member 4)
- MED13L (mediator complex subunit 13L)
- NEDD9 (neural precursor cell expressed, developmentally down-regulated 9)
- NPTX2 (neuronal pentraxin 2)
- OBSL1 (obscurin like cytoskeletal adaptor 1)
- OLFML3 (olfactomedin like 3)
- PCK1 (phosphoenolpyruvate carboxykinase 1)
- PCMTD2 (protein-L-isoaspartate (D-aspartate) O-methyltransferase domain containing 2)
- PDE4DIP (phosphodiesterase 4D interacting protein)
- PDZK1 (PDZ domain containing 1)
- PDZK1IP1 (PDZK1 interacting protein 1)
- PEG3 (paternally expressed 3)
- PON3 (paraoxonase 3)
- PRUNE2 (prune homolog 2 with BCH domain)
- RAB13 (RAB13, member RAS oncogene family)
- RAP1GAP (RAP1 GTPase activating protein)
- REEP1 (receptor accessory protein 1)
- RGS5 (regulator of G protein signaling 5)
- RNASE1 (ribonuclease A family member 1, pancreatic)
- RTN2 (reticulon 2)
- SCGB1D2 (secretoglobin family 1D member 2)
- SCGB2A2 (secretoglobin family 2A member 2)
- SCUBE2 (signal peptide, CUB domain and EGF like domain containing 2)
- SERPINA3 (serpin family A member 3)
- SERPINI1 (serpin family I member 1)
- SEZ6L2 (seizure related 6 homolog like 2)
- SH3BGRL (SH3 domain binding glutamate rich protein like)
- SLC35E2B (solute carrier family 35 member E2B)
- SLC38A1 (solute carrier family 38 member 1)
- SLC38A2 (solute carrier family 38 member 2)
- SYT1 (synaptotagmin 1)
- TFAP2A (transcription factor AP-2 alpha)
- THBS1 (thrombospondin 1)
- THBS2 (thrombospondin 2)
- WT1 (WT1 transcription factor)
- YPEL5 (yippee like 5)

Decreased expression (23):
AKR1C1 ANPEP B4GALT5 CCDC85B CCDC86 CCL18 CCND1 CTSC CYP1B1 FABP5 GPRC5A GRWD1 HOMER2 INPP4B IRF4 MUC4 NIBAN1 NQO1 ODC1 PITRM1 PRF1 PRKCD PRMT1
